# mifepristone-3185

Organism: Homo sapiens
Source: Harmonizome dataset CMAP Signatures of Differentially Expressed Genes for Small Molecules
Set type: small molecule perturbation
Association: gene-small molecule associations by differential expression of gene following small molecule perturbation
Measurement: gene expression by microarray

Increased expression (95):
- ABCD4 (ATP binding cassette subfamily D member 4)
- ACO2 (aconitase 2)
- AGAP2 (ArfGAP with GTPase domain, ankyrin repeat and PH domain 2)
- ANGPTL2 (angiopoietin like 2)
- ANOS1 (anosmin 1)
- APOBR (apolipoprotein B receptor)
- ARHGAP26 (Rho GTPase activating protein 26)
- ASIC1 (acid sensing ion channel subunit 1)
- CA3 (carbonic anhydrase 3)
- CA9 (carbonic anhydrase 9)
- CACFD1 (calcium channel flower domain containing 1)
- CAMP (cathelicidin antimicrobial peptide)
- CCKAR (cholecystokinin A receptor)
- CEACAM3 (CEA cell adhesion molecule 3)
- CES1 (carboxylesterase 1)
- CST1 (cystatin SN)
- CTSS (cathepsin S)
- CYLD (CYLD lysine 63 deubiquitinase)
- DNAAF1 (dynein axonemal assembly factor 1)
- DNAI2 (dynein axonemal intermediate chain 2)
- DSPP (dentin sialophosphoprotein)
- EFCAB11 (EF-hand calcium binding domain 11)
- EMILIN1 (elastin microfibril interfacer 1)
- FCAR (Fc alpha receptor)
- FCER2 (Fc epsilon receptor II)
- FSHB (follicle stimulating hormone subunit beta)
- FSTL1 (follistatin like 1)
- GAS2 (growth arrest specific 2)
- GEMIN7 (gem nuclear organelle associated protein 7)
- GP1BB (glycoprotein Ib platelet subunit beta)
- GRM6 (glutamate metabotropic receptor 6)
- GYPB (glycophorin B (MNS blood group))
- H3C11 (H3 clustered histone 11)
- HEPH (hephaestin)
- HLA-DPA1 (major histocompatibility complex, class II, DP alpha 1)
- HLA-DQB1 (major histocompatibility complex, class II, DQ beta 1)
- ICA1 (islet cell autoantigen 1)
- IDUA (alpha-L-iduronidase)
- IMPG1 (interphotoreceptor matrix proteoglycan 1)
- ITM2A (integral membrane protein 2A)
- IVL (involucrin)
- KLHL22 (kelch like family member 22)
- KMT2A (lysine methyltransferase 2A)
- KRT37 (keratin 37)
- LAIR2 (leukocyte associated immunoglobulin like receptor 2)
- LAMC2 (laminin subunit gamma 2)
- LTBP2 (latent transforming growth factor beta binding protein 2)
- MAPK10 (mitogen-activated protein kinase 10)
- MBD2 (methyl-CpG binding domain protein 2)
- MFGE8 (milk fat globule EGF and factor V/VIII domain containing)
- MLANA (melan-A)
- MLXIP (MLX interacting protein)
- MMP2 (matrix metallopeptidase 2)
- MOG (myelin oligodendrocyte glycoprotein)
- MORC1 (MORC family CW-type zinc finger 1)
- MS4A6A (membrane spanning 4-domains A6A)
- N4BP3 (NEDD4 binding protein 3)
- NBR2 (neighbor of BRCA1 lncRNA 2)
- NR6A1 (nuclear receptor subfamily 6 group A member 1)
- NXPE4 (neurexophilin and PC-esterase domain family member 4)
- OSBPL3 (oxysterol binding protein like 3)
- OSGIN2 (oxidative stress induced growth inhibitor family member 2)
- P2RX1 (purinergic receptor P2X 1)
- PAK4 (p21 (RAC1) activated kinase 4)
- PDE11A (phosphodiesterase 11A)
- PDLIM3 (PDZ and LIM domain 3)
- PLEK (pleckstrin)
- PPP4R4 (protein phosphatase 4 regulatory subunit 4)
- PRAMEF10 (PRAME family member 10)
- PRDM11 (PR/SET domain 11)
- PTPN12 (protein tyrosine phosphatase non-receptor type 12)
- PWAR5 (Prader Willi/Angelman region RNA 5)
- RBFOX2 (RNA binding fox-1 homolog 2)
- RPL35A (ribosomal protein L35a)
- RUSC2 (RUN and SH3 domain containing 2)
- SCARF1 (scavenger receptor class F member 1)
- SLC6A16 (solute carrier family 6 member 16)
- SMC1A (structural maintenance of chromosomes 1A)
- SSTR5 (somatostatin receptor 5)
- TAPBP (TAP binding protein)
- TAT (tyrosine aminotransferase)
- TBXAS1 (thromboxane A synthase 1)
- TCF3 (transcription factor 3)
- TCF7L1 (transcription factor 7 like 1)
- TLR7 (toll like receptor 7)
- TNFRSF11B (TNF receptor superfamily member 11b)
- TRD (T cell receptor delta locus)
- TSHZ2 (teashirt zinc finger homeobox 2)
- TSPAN8 (tetraspanin 8)
- TTTY2 (testis expressed transcript, Y-linked 2)
- UCP1 (uncoupling protein 1)
- VPS53 (VPS53 subunit of GARP complex)
- WNT5A (Wnt family member 5A)
- WNT7A (Wnt family member 7A)
- ZNF415 (zinc finger protein 415)

Decreased expression (100):
RAB3A, SLC35F6, CCNO, ZNF473, RIPK1, MBTPS2, TET3, NRGN, FLT4, OPA3, CINP, RASAL1, GAN, MMP9, SKA1, BRIP1, RNF31, FAIM, LDHB, STARD13, KLHL26, HP1BP3, PRSS22, BTBD2, NAV2,
TMPRSS3, PPP4R3B, LYZ, SNAPC2, SPINK4, LOC202181, SGK1, RNF38, NFE2L3, FAM86C1P, MBTD1, ZNF16, SSBP3, KLF7, SDC3, LRRC49, RANGRF, CXCL12, MAP1S, EHHADH, RAD54L2, SIK1, MAP9, CRYBG3, MAN2C1,
HAUS6, KCNS3, SGPP1, H2BC11, MED9, MAPK12, LSM14B, STT3A, WDR25, EGLN3, SH2B3, NFKBIE, ZBTB6, CYP27B1, ACAD8, FNTB, ADAM15, DDX31, CYP26A1, PTPN13, SLC20A2, LINS1, ZNF184, CCNL2, DNMT3A,
IL15RA, CHST8, GALK1, ANKRD28, ARHGEF26, TPST2, S100A4, EXD3, MGC12488, SLC35C1, ABCC4, PGM1, HIRA, ZNF34, DYSF, CHST7, TESC, GATB, TPCN1, CCDC88C, HGSNAT, GJA1, ZBTB25, ITGA3, FAM30A
